Organism: Homo sapiens
Source: Enrichr library RummaGEO DrugPerturbations 2025
Set type: genes differentially expressed after treatment with a drug or compound
Resource: https://rummageo.com/

Up-regulated or higher (1160):
AAGAB, AASDH, ABCA5, ABCB1, ABCC10, ABCD4, ABHD2, ABHD3, ABI2, ABI3, ABT1, ACAD10, ACBD4, ACBD7, ACER2, ACP2, ACTA2, ADAM28, ADAMTS1, ADAMTS14, ADAMTS3, ADAMTS4, ADAT1, ADCY6, ADGRA3,
ADIPOR2, AFAP1L2, AFDN, AFF4, AFMID, AGK, AHDC1, AHR, AIG1, AKAP6, AKR1B1, AKR7A2, ALDH1A1, ALDH5A1, ALG13, ALS2, AMN1, AMOTL1, ANGPT1, ANGPT2, ANKRD11, ANKRD18B, ANKRD37, ANKRD50, ANKRD63,
ANO10, ANTXR2, ANXA2R, ANXA3, AP3M2, APOL1, APPBP2, ARCN1, AREG, ARHGAP22, ARHGAP44, ARHGEF11, ARHGEF12, ARHGEF3, ARHGEF5, ARID3B, ARIH1, ARL4A, ARMC8, ARMCX3, ARMCX6, ARPC5L, ARRDC3, ARRDC4, ARSA,
ARSD, ASAP2, ASB9, ASCC3, ASMTL, ASNS, ATF6, ATF7IP, ATL1, ATP10A, ATP1A3, ATP1B1, ATP2B4, ATP2C1, ATP6V0A2, ATP6V1B2, ATPAF1, ATXN10, AURKC, B4GALNT4, B4GALT6, BACC1, BACE1, BAIAP2, BAMBI,
BAX, BBC3, BBS12, BCL2L1, BCL3, BEGAIN, BIN2, BIRC3, BMP2K, BNIP3, BNIP3L, BOC, BORCS7, BPIFB4, BRD1, BRD2, BRD8, BRPF3, BTBD3, BTG3, C1RL, C21orf58, C2orf68, CA13, CA2,
CACHD1, CALCRL, CALM1, CANT1, CAPRIN2, CASC3, CASKIN2, CASP10, CASP4, CASP7, CASS4, CAVIN1, CAVIN2, CBFA2T3, CBX1, CBX5, CBY1, CCDC102A, CCDC175, CCDC194, CCDC34, CCDC47, CCDC69, CCND2, CCND3,
CCNDBP1, CCNE2, CCNJL, CCNY, CCSER2, CD164, CD200, CD24, CD34, CD38, CD59, CD69, CD7, CD81, CD82, CD96, CDC25C, CDC42BPB, CDC42BPG, CDC42SE2, CDCP1, CDIPT, CDKN2C, CDPF1, CELF1,
CEMIP2, CENPN, CEP170B, CEP70, CERK, CFAP210, CFH, CFLAR, CHD7, CHFR, CHMP7, CHST11, CHTF8, CIRBP, CLEC9A, CLIC5, CLN5, CLSPN, CMIP, CMTR1, CNKSR2, CNKSR3, CNOT2, CNST, COL23A1,
COL2A1, COL5A1, COL6A1, COL6A2, COLEC11, CPA4, CPED1, CPLANE1, CPPED1, CRACD, CREB3L4, CRISPLD1, CRK, CRKL, CRMP1, CRTAC1, CRYBA2, CSF1, CSF2RB, CSRNP2, CSTF2T, CSTPP1, CTBP2, CTCF, CTDSP2,
CTNNA1, CTNND1, CTTNBP2, CTTNBP2NL, CXCL1, CXCL10, CXXC5, CYB5D2, CYB5R1, CYP1B1, CYTH1, DAB2IP, DAPK1, DCTN4, DCTN5, DCUN1D3, DDAH2, DDX17, DDX19B, DDX5, DEPP1, DHX40, DIRAS2, DLC1, DMTF1,
DNAJA1, DNAJC18, DNAJC6, DNAJC9, DNM3, DNMBP, DNMT3B, DNPEP, DOCK7, DOCK8, DOK4, DOK5, DOLPP1, DOP1A, DPY19L2, DRAM1, DSG2, DUSP18, DUSP22, DUSP4, DUSP5, DUSP6, DYNLT5, DYRK1A, DZIP3,
E2F7, EDA2R, EDARADD, EDIL3, EFNB2, EFR3B, EGFL7, EGLN3, EGR1, EHD2, EIF1, EIF3H, ELAC1, ELL2, ELOVL6, ELOVL7, EMC10, EMID1, EMSY, ENOX1, ENPP4, ENTREP2, EPB41L2, EPB41L5, ERAP1,
ERAP2, ERC1, ERG, ETS2, EXOC6, EXOC6B, F11R, F2R, F2RL1, F8A2, F8A3, FAF2, FAIM, FAM117A, FAM120AOS, FAM13B, FAM168B, FAM171A1, FAM171A2, FAM171B, FAM193B, FAM53C, FAM89B, FAM91A1, FARP2,
FBN1, FBXL15, FBXO21, FBXO22, FBXO3, FBXO7, FDXR, FEV, FGF23, FGF6, FGFR4, FKBP9, FLT1, FNIP1, FOCAD, FOXA2, FOXL1, FOXL2, FOXL2NB, FRAS1, FREM1, FRMD4A, FSCN1, FTH1, FUBP1,
FUT8, FUZ, FXR1, FXR2, FYN, FZD8, GABARAPL2, GABPB1, GAD1, GADD45A, GALM, GALNT18, GARRE1, GATA2, GBP1, GBP4, GBP5, GCH1, GCSAML, GDAP1, GDF11, GDF3, GGCX, GGH, GIGYF2,
GIMAP6, GIMAP7, GINS4, GJA1, GJA5, GJD3, GLCE, GLI2, GLYR1, GMPR, GNB5, GNPTAB, GOLGA8A, GOSR2, GP1BA, GPAT3, GPATCH8, GPR174, GPR85, GPRIN1, GSE1, GSTM2, GSTM4, GUCY1A1, GUCY1B1,
H2AC11, H2AC6, H2AC7, H2AX, H2BC12, H2BC21, H3-3B, H4C15, HACD1, HACD2, HACD3, HACE1, HAPLN3, HBD, HBEGF, HDAC4, HDHD2, HDHD3, HECTD1, HELZ2, HEXIM1, HEY1, HEYL, HGSNAT, HHEX,
HIC1, HIF1A, HIPK2, HIVEP1, HIVEP3, HLA-DRA, HLA-DRB1, HLA-E, HMBOX1, HMCES, HMGA1, HMGN3, HNRNPA1, HNRNPLL, HOXB2, HOXB3, HOXB4, HOXB5, HOXB6, HOXB7, HOXB8, HOXB9, HPGD, HPSE2, HS3ST3B1,
HSD17B8, HSF2, HSFX1, HSH2D, HSP90AA1, HSPA4, HTR1F, ICAM2, ID1, IDS, IER2, IER3, IER5, IFI35, IFI44, IFIT3, IFT172, IGF2BP2, IGFBP2, IGSF9B, IKBKB, IKZF2, IKZF4, IL33R, IL3RA,
IL6ST, ILRUN, ING4, ING5, INO80C, INPP5F, INTS7, IRF1, IRF7, IRGM, IRX5, IST1, ISYNA1, ITGA2B, ITM2A, ITPR2, ITPRID2, ITPRIPL1, IVD, JAG2, JAK1, JAK3, JAM3, JARID2, JKAMP,
JPT1, JUND, JUP, KALRN, KANSL2, KAT6A, KBTBD13, KCNK5, KCTD20, KCTD3, KDM3A, KDM3B, KDM5A, KDM6A, KHDRBS2, KHDRBS3, KIAA0040, KIF13A, KIF13B, KIF26A, KIF7, KIFC3, KIT, KLC1, KLF11,
KLHL3, KLHL6, KPNB1, KRABD2, KRT18, KRT8, LANCL2, LATS1, LCA5, LDB2, LDHA, LHFPL6, LIFR, LIN28B, LMNB1, LMO4, LMX1B, LOC102724023, LONP1, LOXL1, LPCAT3, LPIN1, LPIN2, LRATD2, LRBA,
LRCH3, LRP10, LRP11, LRP12, LRP6, LRRC4, LRRC4B, LRRC56, LRRC8B, LSAMP, LTB, LUC7L, LYN, LYRM9, MACROH2A1, MAML1, MAN1A1, MAP1LC3B, MAPK1, MAPK11, MAPRE2, MARCHF2, MARCHF6, MARCKSL1, MARF1,
MARK2, MARVELD1, MAST4, MAX, MB21D2, MBOAT1, MBOAT2, MCF2L, MCM3AP, MCRIP1, MDFI, MDM2, MED12L, MEF2C, MEGF6, MEIS2, MESD, METAP1, METTL23, MEX3B, MFAP1, MFHAS1, MGMT, MIDEAS, MLXIP,
MMP16, MMRN1, MOAP1, MPDU1, MPP2, MPPED2, MPRIP, MRTFB, MSI2, MSMP, MTERF4, MTMR9, MTNAP1, MTSS2, MXD3, MXD4, MYCN, MYH10, MYLK4, MYNN, MYO1B, MYO1E, MYOT, NAIP, NAT14,
NATD1, NAXD, NBDY, NBR1, NCAPD2, NCBP2, NCKAP5L, NCOA7, NDST2, NECAP1, NECTIN2, NEDD4, NEFM, NEK9, NF1, NFATC1, NFATC3, NFE2, NFE2L3, NFKBIA, NFKBIZ, NIPA1, NKAIN2, NKD2, NKX2-3,
NKX3-1, NLGN1, NLK, NNMT, NPPC, NPRL2, NPRL3, NQO2, NRIP1, NTRK1, NTRK3, NUDT12, NUDT18, NUP50, NYNRIN, OAZ2, OBSL1, OPTN, OSBPL11, OSBPL6, P2RY1, P3H2, PABPC1L, PACS1, PAFAH1B1,
PAIP2, PARD3, PARD6A, PARD6B, PARP14, PARP9, PATZ1, PBX2, PBX3, PCDH9, PCDHB8, PCDHGA12, PCNT, PCTP, PCYT1A, PDCL, PDE6D, PDGFA, PDGFC, PDGFD, PDLIM1, PDPK1, PDZD2, PEAR1, PELI1,
PFKM, PHACTR4, PHC2, PHKA1, PHLDA1, PHLDA3, PHLPP1, PICALM, PIEZO2, PIGH, PIK3C2B, PIK3R4, PIM2, PIP4K2A, PKN3, PLAGL1, PLCXD1, PLCXD2, PLEKHA5, PLEKHA8, PLEKHG2, PLEKHG3, PLEKHO2, PLK2, PLS1,
PLSCR1, PLXNA2, PLXNB2, PNMA2, PNPLA8, POGLUT2, POLG2, POLH, PPCDC, PPFIBP1, PPM1D, PPM1F, PPP1R13B, PPP1R16B, PPP1R18, PPP1R9B, PPP2CA, PPP2CB, PPP6R3, PRDM11, PRDM16, PRDM8, PRDX1, PREX2, PRICKLE1,
PRKAR2B, PRKCA, PRKCH, PRKCQ, PRKD2, PRKD3, PRKG1, PROSER1, PRPF38B, PRR29, PRR5L, PRRC2A, PRRC2B, PRSS21, PRSS57, PSD3, PSEN1, PSTPIP2, PTEN, PTGER3, PTGS2, PTK2, PTK7, PTP4A3, PTPN5,
PTPRCAP, PYCR1, RAB11FIP1, RAB15, RAB2B, RAB37, RAB38, RAB6B, RAB9B, RABIF, RAI14, RANBP9, RAP1B, RAP2B, RAPGEF2, RASGRP3, RBM12, RBM22, RBMS2, RBPMS, RC3H2, RCN1, RDX, REEP3, RETREG3,
RFLNB, RFTN1, RFWD3, RFX3, RHAG, RHEBL1, RHOBTB3, RHOH, RIC1, RIPK1, RIPK2, RIPK4, RMDN3, RNASEH2C, RNF141, RNF144A, RNF168, RRAS2, RRP7A, RTKN, RTN1, RUNX1, RXYLT1, SALL1, SAMD14,
SAMD9L, SAMSN1, SARDH, SAV1, SCARF1, SCGB3A2, SCN9A, SCRIB, SDC2, SDCBP, SEC14L1, SEC24B, SEC31A, SECISBP2, SEL1L3, SELENOP, SEMA3A, SEMA7A, SEPTIN11, SEPTIN6, SERINC1, SERPINB6, SERPING1, SERPINH1, SERTAD1,
SERTM2, SESN1, SESN2, SESN3, SETD6, SETX, SGPL1, SGPP1, SH2B3, SH2D3C, SH3BP4, SH3GL3, SH3PXD2B, SH3RF1, SHANK3, SHF, SHISAL1, SIK2, SLAMF6, SLC12A6, SLC12A7, SLC16A7, SLC19A2, SLC20A1, SLC20A2,
SLC25A21, SLC27A2, SLC29A2, SLC2A3, SLC35D1, SLC35E3, SLC35F2, SLC35G1, SLC38A3, SLC38A5, SLC39A9, SLC40A1, SLC43A2, SLC44A2, SLC46A3, SLC4A8, SLC52A3, SLC9A1, SLC9A7, SMAD6, SMARCA2, SMARCD1, SMC1A, SMDT1, SMG6,
SMIM29, SMIM3, SMUG1, SNCA, SNCG, SNX1, SNX19, SOCS1, SOCS2, SOCS3, SORBS1, SORT1, SPAG9, SPARC, SPATS2, SPECC1, SPECC1L, SPINT2, SPNS2, SPPL2A, SPRY1, SPTAN1, SPTBN1, SRP68, SRRD,
SRSF5, SRSF6, SSBP2, SSH1, ST3GAL2, STAB1, STAM, STAMBP, STARD13, STAT3, STAT5A, STAT5B, STIM2, STING1, STK32B, STON2, STOX1, STRADB, STRN3, STXBP5, STXBP6, SURF1, SUSD1, SUSD3, SUSD6,
SV2A, SVIL, SVIP, SYNJ1, SYNJ2BP, SYNRG, SYT12, TAB2, TACR1, TADA2A, TAFA2, TAL1, TANC1, TAPT1, TAS2R30, TAX1BP3, TBC1D8B, TBCC, TBCEL, TCAF2, TCEAL9, TCF15, TEAD4, TEC, TENT4A,
TEP1, TESPA1, TET2, TFCP2L1, TFDP2, TFPI, TGFB1, TIAM1, TIE1, TIMELESS, TIMP3, TINF2, TK1, TLNRD1, TM2D2, TMBIM6, TMEM179B, TMEM217, TMEM51, TMEM64, TMEM86A, TMEM8B, TMEM92, TNF, TNFAIP3,
TNFRSF10D, TNFRSF8, TNFSF10, TNIP1, TNNT1, TNRC6B, TNRC6C, TNS2, TOB1, TOR1B, TOX, TP53, TP53I3, TP53INP1, TP53TG3F, TPGS2, TPMT, TPST2, TRA2B, TRAF6, TRAFD1, TRIB1, TRIM10, TRIM15, TRIM22,
TRIM37, TRIM39, TRIM5, TRIM58, TRIM68, TRIM8, TRIP12, TRIP6, TRIQK, TSC1, TSG101, TSLP, TSPAN12, TSPAN7, TSPOAP1, TSPYL1, TSTD2, TTC23, TTC31, TTC7B, TTLL10, TUBGCP5, TULP3, TXNIP, UBE2D2,
UBE2F, UBE2Z, UBR7, UNC119, UNC119B, UNC5B, UNK, USP15, USP25, USP32, USP43, USP46, USP53, USP6NL, VEGFB, VOPP1, VPS26C, VPS37B, VPS45, WAC, WASF1, WBP1L, WDCP, WDFY3, WDR11,
WDR26, WDR47, WDR86, WIPI1, WNK1, WRN, WRNIP1, WSB1, WT1, WWP1, XBP1, XPNPEP2, YBEY, YBX3, YEATS2, YES1, YLPM1, YWHAE, ZBED4, ZBTB16, ZC3H12C, ZC3HAV1, ZC3HAV1L, ZC4H2, ZCCHC2,
ZDHHC17, ZDHHC21, ZEB1, ZER1, ZFAND3, ZFP2, ZFP36L1, ZFPM1, ZIC2, ZMAT3, ZMIZ1, ZNF117, ZNF136, ZNF160, ZNF175, ZNF23, ZNF304, ZNF311, ZNF350, ZNF362, ZNF385A, ZNF429, ZNF44, ZNF441, ZNF445,
ZNF462, ZNF469, ZNF488, ZNF493, ZNF496, ZNF511, ZNF512B, ZNF521, ZNF530, ZNF543, ZNF561, ZNF562, ZNF607, ZNF611, ZNF671, ZNF678, ZNF697, ZNF724, ZNF730, ZNF737, ZNF738, ZNF740, ZNF761, ZNF765, ZNF776,
ZNF79, ZNF799, ZNF823, ZNF837, ZNRF1, ZSCAN2, ZSCAN20, ZSCAN30, ZSCAN32, ZSWIM6

Down-regulated or lower (1088):
AAK1, ABCB7, ABCD1, ABHD17C, ABLIM1, ABR, ABTB3, ACAA2, ACACB, ACOX3, ACSL5, ACSS1, ACTR3, ADA2, ADAM22, ADAMTS9, ADAMTSL4, ADAP1, ADCK2, ADGRA2, ADM, ADRB2, AFF2, AGAP3, AGO4,
AGPAT3, AGRN, AGTPBP1, AGTRAP, AHNAK, AHRR, AIFM1, AK2, AKAP13, AKNA, AKT3, ALDH18A1, ALDH3B1, AMER1, AMIGO1, ANKLE1, ANKRD13B, ANKRD22, ANKRD27, ANKRD28, ANKRD35, ANKRD44, ANKRD55, ANPEP, ANXA1,
ANXA6, AOAH, APBB1IP, APBB2, APLP2, APMAP, APOBEC3B, APOBR, APOC2, ARAP3, ARHGAP17, ARHGAP24, ARHGAP26, ARHGAP30, ARHGAP8, ARHGAP9, ARHGEF10, ARHGEF10L, ARHGEF18, ARHGEF25, ARHGEF28, ARHGEF40, ARID3A, ARK2C, ARL11,
ARMH1, ARPC2, ARRDC2, ARV1, ASAH1, ASB13, ASB2, ASCL2, ASPHD1, ASRGL1, ATG3, ATG7, ATP2B3, ATP5PB, ATP6V0B, ATP6V0E2, ATP8B4, ATRAID, ATXN1, ATXN7L1, AXIN2, AZU1, B3GNT8, B4GALT5, BABAM1,
BARX1, BATF, BATF3, BCAT2, BCL2A1, BCL2L11, BLVRA, BOLA2-SMG1P6, BORA, BRME1, BSPRY, BTK, C11orf21, C19orf38, C19orf44, C1orf162, C1orf198, C20orf96, C2CD2, C8B, CAB39L, CACNA1H, CACNA2D3, CALHM2, CAMK1,
CAMK1D, CAMKV, CAPN2, CATSPER2, CBR1, CBX6, CBX7, CC2D1A, CCDC106, CCDC136, CCDC154, CCDC22, CCDC74A, CCDC85C, CCDC88B, CCL2, CCL23, CCN3, CCNA1, CCND1, CCNO, CD163L1, CD180, CD19, CD1D,
CD300LB, CD36, CD4, CD48, CD55, CD84, CD93, CD99L2, CDA, CDC25B, CDC42EP3, CDKN2A, CDR2L, CDYL2, CEACAM4, CEACAM6, CEBPA, CERCAM, CES1, CFH, CHCHD4, CHCT1, CHD3, CHI3L1, CHMP4B,
CIB2, CIMAP1D, CISD3, CITED4, CLASP1, CLCF1, CLCN2, CLCN5, CLEC12A, CLEC12B, CLEC1B, CLEC2A, CLEC4G, CLEC5A, CLMB, CLMN, CLN3, CLSTN1, CLTCL1, CLU, CMTM7, CNIH3, CNN2, CNOT12, CNTNAP4,
COA7, COL22A1, COL6A6, COL9A2, COLGALT2, COLQ, COQ8A, CORO2A, CPM, CPSF3, CPVL, CRACDL, CRACR2B, CREB3L2, CRYBG1, CSDE1, CSF2RA, CSF3R, CST7, CSTF2, CTSG, CTSS, CUEDC1, CUL4A, CUTA,
CUTC, CXCL16, CYB5A, CYB5R5, CYBB, CYP46A1, CYP4V2, CYSLTR1, CYTH3, DCBLD2, DCSTAMP, DDOST, DENND1A, DENND1C, DENND2D, DENND3, DENND5A, DEPTOR, DFFB, DGAT2, DGKG, DHRS9, DHX35, DIP2C, DISC1,
DKC1, DKKL1, DLL1, DLX1, DMAP1, DMXL2, DNAAF4, DNAJA4, DNAJB5, DNAJC17, DNASE2, DNMT3A, DOCK10, DOCK9, DOK2, DOK3, DOP1B, DPYSL2, DRC8, DST, DUSP16, DUSP2, DUSP3, DYNC1I2, DYSF,
DZIP1L, E2F2, E2F8, EARS2, EBF3, ECH1, ECHDC2, ECI2, ECM1, ECPAS, EDEM2, EEF1AKMT3, EEPD1, EFHD2, EFNA3, EIF5A2, ELOVL3, EMC1, EMD, EMILIN2, EML6, EMP2, ENOX2, EPAS1, EPHB4,
EPHB6, EPOP, EPOR, ERLIN1, EVI2B, EVX1, EXD2, EXO5, EXOSC5, F13A1, FA2H, FABP6, FAH, FAM124A, FAM135B, FAM20C, FAM24B, FAM78A, FAM81A, FAM90A1, FANCD2, FBXL13, FBXL16, FBXO25, FCAMR,
FCER1G, FCER2, FCGR1A, FCGR2A, FCGR2C, FCGRT, FCHO1, FCN1, FDPS, FECH, FERMT1, FHIT, FLVCR2, FNDC10, FNDC3B, FOSB, FOSL1, FOXF1, FOXN4, FOXO3B, FRY, FTSJ1, FUCA1, FUCA2, FUT4,
FUT7, FXYD2, FYCO1, FZD1, GAB2, GABPB2, GALC, GALNT14, GALNT2, GALNT6, GALP, GARS1, GAS7, GATM, GDAP1L1, GEMIN8, GJB2, GKN1, GLB1, GLCCI1, GLIPR1, GLIPR2, GLMP, GLRX, GLT8D1,
GLUL, GLYAT, GM2A, GNG7, GNPDA1, GNS, GOLGA8N, GOLGA8R, GOLM1, GPATCH4, GPC1, GPR153, GPR157, GPR176, GPRC5C, GPT2, GRAMD1B, GRAMD4, GREB1, GRIN3A, GRK1, GRK3, GRPEL1, GSAP, GSR,
GSTK1, GTF3A, GTSF1, H3C7, HADH, HADHA, HAGHL, HAL, HCCS, HCK, HEG1, HENMT1, HERC5, HES4, HEXA, HIP1, HLA-DOB, HMOX1, HOMER3, HOXA11, HS1BP3, HSD17B4, HSD17B6, HSPA1A, HSPA5,
HSPE1, HTATIP2, HYI, ICOSLG, IDH1, IER5L, IFI30, IFRD2, IFT57, IGBP1, IGF1R, IGF2R, IGFBP7, IGSF10, IGSF3, IKZF1, IL10RA, IL10RB, IL17RA, IL17RE, IL2RG, IL32, IL6R, IMPA2, IMPACT,
INAVA, INKA2, INSM1, INSR, INTS6L, IPO5, IQSEC2, IRAG1, IRAK1, IRAK2, IRF5, IRF8, IRS1, ISOC2, ITGA4, ITGA6, ITGAL, ITM2C, ITPKA, ITSN1, IVNS1ABP, JADE2, JAG1, JAZF1, JDP2,
JUN, KANK1, KAZALD1, KAZN, KCNA6, KCNAB2, KCND2, KCNE3, KCNMB1, KCNN2, KCNQ1, KCTD15, KCTD7, KIF16B, KIF1B, KIF1C, KIF22, KIF2C, KIF3B, KIRREL2, KLF7, KLRF1, KLRF2, KREMEN1, KREMEN2,
KRT23, KTI12, L3MBTL1, LAIR1, LAX1, LGALS12, LGALS3, LHX2, LHX6, LIAS, LILRA1, LINGO3, LMNA, LMO7, LPCAT1, LPXN, LRFN1, LRFN4, LRMDA, LRP3, LRRC18, LRRC3, LRRC52, LRSAM1, LSP1,
LTAP1, LTBP1, LTBP4, LY9, LYST, LYZ, LZTS2, M1AP, MACROD1, MAD1L1, MAGED1, MAGED4, MALSU1, MAN1C1, MANBA, MAP3K21, MAP4K1, MARCHF9, MARCO, MATN4, MBTPS1, MCM6, MCRIP2, MCTP1, MCUB,
MDH1, MDK, MERTK, METAP1D, MFNG, MFSD2A, MFSD6, MGAM, MGAT4B, MGAT5, MGLL, MGST1, MGST3, MICOS10, MICOS13, MIIP, MINAR1, MKKS, MLC1, MLEC, MLKL, MLLT6, MMP1, MMP2, MMP28,
MMP8, MNDA, MOSPD3, MPZ, MPZL1, MRAS, MRPL16, MRPL3, MRPL37, MRPL9, MRPS5, MRTO4, MS4A3, MS4A7, MSL3B, MTA3, MTCL2, MTHFD1L, MTLN, MTMR14, MTURN, MTUS1, MUSK, MVB12B, MX2,
MYADM, MYB, MYCBP2, MYDGF, MYLIP, MYO10, MYO1F, MZT2B, NAAA, NACC2, NARS1, NAT8, NBPF3, NBPF8, NCAM1, NCAPG, NCF2, NCOA3, NCR3LG1, NCS1, NDST1, NDUFB9, NDUFS2, NECAB2, NEDD4L,
NEK3, NEO1, NEURL1B, NFAM1, NHP2, NHSL1, NHSL2, NKG7, NLN, NLRP3, NMNAT2, NNT, NOD2, NOMO3, NPAS1, NPDC1, NPEPL1, NPL, NQO1, NR2F2, NRDC, NRG2, NSD2, NSMAF, NSUN5,
NT5C3B, NT5DC3, NTPCR, NUDC, NUDT16, NUDT19, NWD1, NXPE3, NXPH4, NXT1, OAF, OAT, OCLN, OCRL, OLIG1, OPLAH, OPN3, OR9A4, ORAI2, OSBPL1A, OSBPL5, OTULINL, P2RX5, P2RX7, P2RY8,
P4HB, PABPC4, PACSIN3, PADI2, PALLD, PALM2AKAP2, PAPSS1, PARD6G, PARK7, PAX5, PCCA, PCDHGA5, PCOLCE2, PCYT1B, PDE4B, PDE8A, PDHA1, PDPK1, PDYN, PDZD7, PECAM1, PER3, PGAP1, PHACTR3, PHF11,
PHGDH, PHLDA2, PIGU, PIK3AP1, PIK3IP1, PIMREG, PIP4K2C, PITPNC1, PITPNM1, PITX1, PIWIL4, PKN1, PLAU, PLD6, PLEK, PLEKHA1, PLEKHH1, PLEKHN1, PLOD3, PLPPR2, PLXNC1, PMM1, PNMA6A, PODXL, POFUT1,
POLR1B, PON2, POU4F1, PPARGC1A, PPARGC1B, PPFIA3, PPFIBP2, PPIH, PPP1R14B, PPP1R27, PPT1, PRAM1, PRDX4, PRKCSH, PROCR, PRPS1L1, PRRT4, PRSS12, PRTG, PRX, PRXL2B, PSMB8, PSMD14, PSMD6, PSTPIP1,
PTAFR, PTCH1, PTGER4, PTPRA, PTPRG, PTPRJ, PTPRN2, PXK, PYGL, QPCTL, QSOX1, RAB20, RAB27A, RAB29, RAB32, RAB3D, RAB3IL1, RAB44, RAB5IF, RAB7B, RAB9A, RAD23A, RAI1, RAP1GAP2, RARG,
RASA3, RASAL3, RASSF2, RASSF3, RASSF4, RBMS1, RCBTB1, RCBTB2, RCCD1, RCSD1, RERE, RETN, RETREG1, REXO2, RFT1, RFX8, RGCC, RGL4, RGS12, RHBDF2, RHOBTB1, RHOU, RIBC2, RIMKLB, RIN1,
RNASE2, RNASE3, RNASET2, RNF113A, RNF145, RNLS, RORB, RPIA, RPS6KA2, RRAGB, RTL6, RTL8A, RTL8C, RTN4IP1, RTN4RL1, RTN4RL2, RUSC2, RXRA, S100A10, S100A11, S100A4, S100A8, S100A9, S1PR3, S1PR4,
SAMD13, SATB2, SCD, SCD5, SCMH1, SCML1, SCN8A, SCO2, SCPEP1, SDC4, SDHB, SEC24D, SELPLG, SEMA3G, SEMA4A, SEMA6B, SEPSECS, SEPTIN10, SEPTIN3, SERPINB10, SERPINB2, SERPINB8, SETD7, SEZ6L2, SF3A3,
SF3B6, SFMBT2, SFT2D1, SH2D3C, SH3BP5, SH3KBP1, SH3PXD2A, SH3RF3, SHANK1, SHOX2, SHROOM2, SIGLEC1, SIGLEC10, SIGLEC5, SIGLEC6, SIGLEC7, SIRPA, SIRPB1, SIRPD, SIRT2, SLC15A3, SLC17A9, SLC22A4, SLC22A5, SLC25A12,
SLC25A23, SLC25A37, SLC25A43, SLC25A46, SLC26A9, SLC28A3, SLC2A5, SLC2A9, SLC35E1, SLC37A2, SLC38A1, SLC39A11, SLC41A2, SLC50A1, SLC6A6, SLC75A1, SLC7A8, SLC9A9, SLC9D1, SLCO1B1, SLCO3A1, SLCO4C1, SLFN13, SLPI, SMAD3,
SMAD7, SMARCD3, SMIM44, SMPDL3A, SNAI3, SNN, SNRPB, SNRPE, SNTB1, SNUPN, SNX18, SNX20, SNX27, SOAT1, SOBP, SORBS3, SORCS2, SORD, SORL1, SOWAHC, SOWAHD, SOX12, SPAG6, SPATA12, SPINT1,
SPNS1, SPNS3, SPOCK1, SPON2, SPRY2, SPRYD7, SRGN, SRPX, SRRM3, SRXN1, SSRP1, ST3GAL1, ST6GALNAC3, STAMBPL1, STEAP3, STK36, STX3, STYXL1, SULT1A1, SV2B, SYK, SYNE3, SYTL3, TAF1, TARS2,
TASL, TBC1D14, TBC1D30, TBC1D9, TBL1X, TBXA2R, TCEA3, TCF7L1, TENT5A, TFAP4, TFDP1, TGFA, TGFB1I1, TGIF1, THBD, THEMIS2, THG1L, TIMM44, TIMM50, TIMP1, TLR4, TMCO4, TMEM121B, TMEM132B, TMEM145,
TMEM154, TMEM158, TMEM183A, TMEM185B, TMEM229B, TMEM231, TMEM255B, TMEM266, TMEM38A, TMEM43, TMEM63C, TMEM72, TMOD2, TMT1B, TNFAIP2, TNFRSF19, TNFRSF1B, TNFSF13, TNN, TNNI2, TNS3, TOMM7, TOP1MT, TOX4, TP53INP2,
TPST1, TRAF3IP3, TRERF1, TRIB3, TRIM14, TRIM16, TRPM4, TSC22D3, TSEN2, TSHZ3, TSKU, TSNARE1, TSPAN10, TSPAN14, TSPAN18, TSPO, TTC12, TTF2, TUBGCP3, TXN2, TXNDC15, TXNDC2, TXNRD2, TXNRD3, TYRO3,
UAP1L1, UBAC2, UBASH3B, UBE2E2, UBL4A, UBTD1, UFSP2, UGDH, UNC13B, UNC5C, UNC79, UNC93B1, UPP1, USP24, USP25, USP48, USP51, UTP25, VENTX, VIM, VIT, VLDLR, VPS35L, WDFY4, WDR12,
WDR4, WDSUB1, WFDC1, WIPF1, WNT10B, WNT6, WWC3, XK, XRCC1, XYLB, YARS1, YOD1, YPEL2, ZBTB2, ZBTB7B, ZC3H12D, ZCCHC3, ZEB2, ZFHX3, ZFP92, ZHX2, ZNF185, ZNF275, ZNF280D, ZNF296,
ZNF395, ZNF438, ZNF516, ZNF524, ZNF536, ZNF555, ZNF618, ZNF689, ZNF703, ZNF768, ZNF8, ZNF804A, ZNG1B

Gene set: GSE152441,GSE152442 0 V 4 FOLIC ACID HUMAN
Study: GSE152441, GSE152442
